# CRCGN017_MCF10A.TP53.M_24H:G22

Organism: Homo sapiens
Source: Harmonizome dataset Carcinogenome Chemical Perturbation Carcinogenicity Signatures
Set type: small molecule perturbation
Association: gene-small molecule perturbation associations by differential expression of gene following small molecule perturbation
Measurement: gene expression by L1000 assay

4-(methylnitrosamino)-1-(3-pyri?dyl)-1-butanol 98.14 um perturbation at 24 h in MCF10A.TP53.M (Carcinogenome)

Increased expression (7):
MYL9, STIMATE, TBX2, WASHC5, RPS6KA1, PDLIM1, MMP1

Decreased expression (16):
- THAP11 (THAP domain containing 11)
- KIF14 (kinesin family member 14)
- SCYL3 (SCY1 like pseudokinase 3)
- PPP2R5E (protein phosphatase 2 regulatory subunit B'epsilon)
- CRK (CRK proto-oncogene, adaptor protein)
- ANXA2 (annexin A2)
- RXYLT1 (ribitol xylosyltransferase 1)
- NUSAP1 (nucleolar and spindle associated protein 1)
- PCCB (propionyl-CoA carboxylase subunit beta)
- POLG2 (DNA polymerase gamma 2, accessory subunit)
- NUBPL (NUBP iron-sulfur cluster assembly factor, mitochondrial)
- MSMO1 (methylsterol monooxygenase 1)
- HMGCS1 (3-hydroxy-3-methylglutaryl-CoA synthase 1)
- TEX10 (testis expressed 10)
- ODR4 (odr-4 GPCR localization factor homolog)
- KIF3B (kinesin family member 3B)
